Tal1 KO mouse GSE46970 sample 1447
Mus musculus, Enrichr library Gene Perturbations from GEO

Study: GSE46970
Set type: genes differentially expressed after knockdown, knockout, mutation or overexpression of the named gene
Resource: http://www.ncbi.nlm.nih.gov/geo/

Up-regulated or higher (336):
Nop10, Dnajb11, Marcks, Mdh1, Golga7, Gimap6, Prmt1, Oit3, Rasgrp3, Atf5, Igfbp2, Kdelr2, Laptm4a, Ndufb11, Ndufb4c, Cd81, Lamp2, Manf, Clptm1l, LHFP, Rnf145, Lgals1, Plpp3, Mbnl3, B2m,
Lsm4, Mrps33, Morf4l2, Mmrn2, Rps15a, Lrrc58, Hmcn1, P4hb, Ipo11, Sash1, Osbp, Slc25a4, Hspa8, Naf1, Serpinh1, Pdia6, Snhg3, Tmbim6, Gm14226, Creld2, Asb4, Dppa5a, Unc45b, Rpn2, Pxdn,
Eeig2, Cdh5, Ckb, Eomes, Tspan13, Ifitm3, Snrk, Lcp1, Gnb2, Mmp15, Slc35b1, Clec1b, Nid2, Serp1, Eva1b, Lamp1, Ednrb, Ndufs8, Tead2, Rell1, Ctsd, Pcdh8, Cox6a1, Mrps6, Usp18,
Rpl28, Rpl18a, Rapgef5, Sec61g, Itga6, Fkbp9, Higd2a, Tnfaip1, Fau, Sh3bp5, Nucb1, Ccnd1, Tbcb, Lhx1, Slc3a2, Col4a1, Fndc3b, Atp5me, Elovl5, Emcn, Rpl37rt, Cnep1r1, 1110038B12Rik, Gm3373, GM19420,
Lyve1, Ftl1, Nrp2, Imp3, Pde2a, Itm2c, Rsad2, Sparc, Saraf, Actn4, Zfas1, Gdi2, Igf2r, Dad1, Peg3, Smad1, Ndufb6, Macroh2a1, Pald1, Mgat4b, Dctn6, Prom1, Sap18b, Cfl1, Tmed2,
Tmem256, 2810025M15Rik, Nid1, Pcolce, Hmgcs1, Plagl1, Mcam, Slc7a5, Rps12-ps24, Selenop, Actg1, Pdia4, Flt4, Nsfl1c, Tmsb10, Gas5, T, Ppp1r14b, Adgrf5, Snhg8, Tcim, Psmb3, Degs1, Selenok, Dnajc3,
Naca, Zic2, Uqcr11, Sec11a, Ptprm, Id3, Akr1a1, Atp5f1b, Atp6v0d1, Hopx, Eef2, Ifitm1, Calr, Arhgap29, Malat1, Pla2g7, Pdia3, LOC100505088, Ssr3, Igfbp5, Cox7a2, Cope, Atp5mj, Banf1, Tcf4,
Ackr5, Nr2f2, Ddit4, Tfpi, Rtp4, Rars1, Atp5mk, Gja1, Tpm4, Sec61b, GM3601, Lamb1, Pxn, Eng, Tax1bp3, Ppib, Phldb2, Tll1, Cfdp1, Gstk1, Snhg12, Eid1, Ptgds, Cox4i1, Xbp1,
Rps2, Pou5f1, Plxnd1, Gm6402, Bst2, Xpnpep1, Itm2b, Spcs2, Dusp1, Scd2, Ostc, Itga8, Snhg5, Epas1, Akap12, Pdcd5, Isyna1, Mpzl1, Bmp2, Rnaset2b, Maged2, Id2, Anxa5, Rpl5, Gstp1,
App, Odc1, Trir, Dlc1, Tmed3, Marcksl1, Cstb, Herpud1, Ciao2b, Psme2, Hebp1, Ramp2, Hspd1, Aplnr, Ndufs5, Crip2, Coxfa4, Stt3a, Tmem47, Rps18-ps6, Rps15, Dnajb9, Ndufv1, Erdr1x, Chchd10,
Hsp90b1, Fabp5, Asah1, Gm10221, Igfbp4, Cemip2, Cfap20, Ice1, Plpp1, Mrc1, Rpl31, Ero1a, Kdr, Col4a2, Adgrl2, Dctd, Cdc42ep2, Rnase4, Gng11, Mesp1, Tmem164, Cd47, Cycs, Adam9, Cotl1,
Eif1, Uqcrh, Cdh11, Snhg4, Cyb5a, Rpl36al, Rpl36a, Tm6sf1, Hspa5, Hsbp1, Zic3, Trmt112, Polr2g, Sdf2l1, Gm3150, Lmo2, Kitl, Selenos, Cmtm3, Rpl22l1, Lefty2, Zfp36l1, Sema4c, Gm2897, Canx, Stab2,
Amotl1, Pdk1, 6720475J19Rik, Emb, Magt1, Fkbp2, Smyd2, Meis2, LOC100044627, Gap43, Mixl1, Pkm, Icam2, Cox8a, Basp1, Mcfd2, Spcs3, Laptm4b, Plvap, Hnrnph2, Pdia5, Dusp6, Rbms1, Atp5f1e, Cripto,
Otx2, Rabggtb, Snhg6, Oaz1-ps, Btg1, Syvn1, Tmem255a, Gabarap, Rpn1, Eif4a2

Down-regulated or lower (264):
Ackr3, Actr3, Alox5ap, Amd1, Anp32b, Apcdd1, Apex1, Arhgap11a, Asnsd1, Atf3, Atp5f1a, BC094435, Bend4, Bex1, Bmp4, Bms1, C1qbp, Ca4, Calm2, Casp8ap2, Ccni, Cct2, Cct5, Cct6a, Cd34,
Cdc20, Cdca8, Cdk1, Cdk9, Chtop, Cited2, Cks1b, Cks2, Cmas, Cnbp, Cnn2, Col18a1, Cox5a, Creg1, Crlf3, Cse1l, Csrp2, Ctcf, Ctla2a, Ctla2b, Ctse, Cul4b, Cyba, Dazap1, Ddah2,
Ddx3x, Dek, Dgkz, Dhx15, Dnajc8, Dnajc9, Dnmt1, Dnmt3b, Dppa4, Dtymk, Dynll2, Egr1, Eif2s1, Eif2s2, Eif4a1, Esam, F2r, Fbl, Fbxo5, Fcer1g, Fermt3, Fignl1, Fli1, Fos, Fth1,
Fus, G3bp2, Gadd45g, Galnt1, Gapdh, Gata2, Glrx5, Gm16374, Gm19579, GM20253, Gm2710, Gm5526, Gm5643, Gmnn, Gpc3, Grb10, Gsta4, Gstm5, H19, H2ac23, H2az1, H3f3a, H3f3b, H3f5, Hax1,
Hba-a1, Hbb-bh1, Hbb-y, Hdgf, Hexa, Hey1, Hhex, Hmga2, Hmgb1, Hmgb2, Hmgb3, Hmgn1, Hnrnpa0, Hnrnpa1, Hnrnpf, Hnrnpu, Hnrnpul1, Hycc1, Ier2, Igf1, Igf2bp2, Inka1, Isg20l2, Itga2b, Itm2a,
Jun, Krt18, Krt8, Larp4b, Larp7, Lbr, Lin28a, Lmnb1, LOC100503721, LOC100504949, Lrrc8b, Lyl1, M6pr, Mars1, Mat2a, Mcm4, Mcm6, Mcm7, Meg3, Mest, Mki67, Mmp9, Mogat2, Morf4l1, Morf4l1-ps1,
Mrpl23, Mtx2, Myb, Naa50, Nae1, Ncoa4-ps, Nfe2, Nop56, Npl, Npm1, Nucleolin, Oser1, Paics, Pcgf5, Pcna, Phc1, Phlda1, Phlda2, Pitx2, Pla2g4a, Plcg2, Plek, Polr1d, Polr2m, Ppm1g,
Ppp1r13b, Ppp1r15a, Prim1, Prkar2b, Prkd1, Prps1l3, Prtg, Prxl2a, Psmc3, Psmd14, Ptbp2, Ptges3, Ptma, Ptpre, Ptprf, Lars1, Pmp22, Rab11a, Ran, Ranbp1, Rap1b, Rbbp4, Rbbp7, Rbm15, Rbm7, Rcc2,
Rgs5, Rheb, Rian, Rnd2, Rpl17, Rpl27a, Rpl31-ps12, Rpl39-ps1, Rpl6, Rps10, Rps12, Rps23, Rps27a, Rps4l, Rps6ka6, Rrs1, Rsl1d1, Rspo3, Set, Sf3a3, Sirt1, Slbp, Slc2a1, Slc2a3, Slc39a8,
Smc4, Snrpe, Snrpf, Sox7, Sp3, Srsf1, Stard8, Supt4b, Tab2, Taf9-ps, Tagln, Tal1, Tcp1, Tex10, Tipin, Tjp1, Tmem123, Tmem131, Tmem158, Tmem88, Topors, Tpm1, Tsc22d1, U2af1, Ube2c,
Ube2d2a, Uba52, Usp1, Utp3, Vasn, Wtap, Ythdc1, Ythdf1, Zc3hav1l, Zfp711, Zfp982, Zfp991, Zranb2
